# LJP007 PC3 24H-CGP-60474-0.12

Organism: Homo sapiens
Source: Enrichr library LINCS L1000 Chem Pert
Set type: genes differentially expressed after treatment with a drug or compound
Resource: https://clue.io/

Up-regulated or higher (87):
CASP10, NQO2, ATF3, CD74, NR4A2, FOSB, TNFSF10, TCF4, STC1, DLX2, GPM6A, AKR1C2, GADD45B, LST1, SIK1, DEFB1, LDOC1, APLP2, UCHL1, ALDH5A1, MT1E, SLC39A8, PERP, EIF5A, PSPH,
BCAP31, CFI, DIO2, OLFM4, TMBIM6, SCARB2, MXI1, CYCS, ADD3, RGS5, AQP1, AKR1C3, SELENOP, BHLHE41, EGR1, GPNMB, ESR1, KCNJ16, CYBRD1, NDUFA1, GUK1, DNAJC6, SERPINA1, TSPAN13, CPVL,
CD47, GPX3, TSPAN4, RNASET2, LAPTM4B, COL4A5, TIMP3, CCN2, TM7SF2, COXFA4, CTSB, SERPINA3, VTCN1, EXPH5, AMFR, RPS5, CADM1, FGFR3, NEBL, LAMP2, ALOX5, ANXA1, VAMP7, TMEM14B, COL11A1,
ZNF331, TMT1A, BEX1, CETN2, BBLN, TCTN1, LCN2, FBLN1, HEXA, SCNN1A, FMO2, LAMP1

Down-regulated or lower (72):
- BLCAP (BLCAP apoptosis inducing factor)
- HSD17B2 (hydroxysteroid 17-beta dehydrogenase 2)
- ADO (2-aminoethanethiol dioxygenase)
- CCNB2 (cyclin B2)
- TFF1 (trefoil factor 1)
- NDRG1 (N-myc downstream regulated 1)
- LTF (lactotransferrin)
- RAE1 (ribonucleic acid export 1)
- MARCKS (myristoylated alanine rich protein kinase C substrate)
- FOSL1 (FOS like 1, AP-1 transcription factor subunit)
- NOP56 (NOP56 ribonucleoprotein)
- PUF60 (poly(U) binding splicing factor 60)
- CDC20 (cell division cycle 20)
- CALM1 (calmodulin 1)
- S100A9 (S100 calcium binding protein A9)
- BAG3 (BAG cochaperone 3)
- CAVIN3 (caveolae associated protein 3)
- CEACAM5 (CEA cell adhesion molecule 5)
- POLG2 (DNA polymerase gamma 2, accessory subunit)
- TIMM9 (translocase of inner mitochondrial membrane 9)
- GTPBP8 (GTP binding protein 8)
- MRPS30 (mitochondrial ribosomal protein S30)
- IL1R2 (interleukin 1 receptor type 2)
- PLPP3 (phospholipid phosphatase 3)
- BTG1 (BTG anti-proliferation factor 1)
- PAX5 (paired box 5)
- EFEMP1 (EGF-like fibulin extracellular matrix protein 1)
- HSPH1 (heat shock protein family H (Hsp110) member 1)
- RNPS1 (RNA binding protein with serine rich domain 1)
- CDC25B (cell division cycle 25B)
- IGHM (immunoglobulin heavy constant mu)
- COMP (cartilage oligomeric matrix protein)
- PCNA (proliferating cell nuclear antigen)
- CASP7 (caspase 7)
- PDZRN3 (PDZ domain containing ring finger 3)
- MUC5B (mucin 5B, oligomeric mucus/gel-forming)
- PLK1 (polo like kinase 1)
- SERPINE2 (serpin family E member 2)
- PNP (purine nucleoside phosphorylase)
- RGS2 (regulator of G protein signaling 2)
- PTPN12 (protein tyrosine phosphatase non-receptor type 12)
- GPATCH8 (G-patch domain containing 8)
- DNAJB1 (DnaJ heat shock protein family (Hsp40) member B1)
- PCLAF (PCNA clamp associated factor)
- S100P (S100 calcium binding protein P)
- MAPKAPK2 (MAPK activated protein kinase 2)
- TYMS (thymidylate synthetase)
- FERMT1 (FERM domain containing kindlin 1)
- CCL5 (C-C motif chemokine ligand 5)
- HSPA2 (heat shock protein family A (Hsp70) member 2)
- FABP5 (fatty acid binding protein 5)
- ZMYM2 (zinc finger MYM-type containing 2)
- TFF3 (trefoil factor 3)
- SPINK1 (serine peptidase inhibitor Kazal type 1)
- MELK (maternal embryonic leucine zipper kinase)
- TTN (titin)
- AHNAK2 (AHNAK nucleoprotein 2)
- DUSP4 (dual specificity phosphatase 4)
- USP22 (ubiquitin specific peptidase 22)
- BASP1 (brain abundant membrane attached signal protein 1)
- HSPA8 (heat shock protein family A (Hsp70) member 8)
- UBE2C (ubiquitin conjugating enzyme E2 C)
- ATP1B1 (ATPase Na+/K+ transporting subunit beta 1)
- ITPKB (inositol-trisphosphate 3-kinase B)
- CANT1 (calcium activated nucleotidase 1)
- ADGRG2 (adhesion G protein-coupled receptor G2)
- CCNA2 (cyclin A2)
- ANK2 (ankyrin 2)
- DUSP6 (dual specificity phosphatase 6)
- ABCF3 (ATP binding cassette subfamily F member 3)
- FOXO1 (forkhead box O1)
- POLE2 (DNA polymerase epsilon 2, accessory subunit)
